Organism: Homo sapiens
Source: Enrichr library L1000 Kinase and GPCR Perturbations
Set type: genes differentially expressed after knockdown, knockout, mutation or overexpression of the named gene
Resource: https://clue.io/

Up-regulated or higher (300):
SREK1IP1, CCNI, APEH, HABP4, APOL2, MMADHC, ACTR10, GNAI3, SPATA31C2, ZBED4, GRTP1, MDN1, SEPTIN11, FBXL8, LRRC19, ELSPBP1, ASB7, PCYT2, POLI, USP46, TAS2R9, CRIP1, TBC1D22A, TTC3, ZBTB44,
OMD, ASCL1, FUT6, CORO7, FLJ11710, PHF14, KLHL24, H2BC11, NFATC3, ATP10A, FARS2, RBMS1, SLC28A1, LSS, MACIR, TMEM39A, PRX, NUDT15, NAT9, BIRC7, RNASEH1, PRDM16, NKIRAS2, USP53, MYLK,
C1QTNF1, RPS18, PCDHB13, PDE5A, WFDC8, DHDDS, IFT20, NANS, ADAMTSL2, MRPS10, MAP3K3, ETV6, MVD, VAT1, GIT1, SP2, SCAPER, ZNF493, EDF1, POLR2G, H1-3, BAIAP2L2, PRSS23, SYNJ1, FRAS1,
LILRB2, USP9X, ACTL7A, UBE3B, BEST1, NLGN3, CLEC3B, SERPINB7, MED13L, SERPINH1, ZXDB, VPS35, CCT6B, ZNF205-AS1, C1orf116, GRK1, OXCT2, COLQ, EEF1A1, PMS2P5, FDPS, SERINC1, RIGI, TDRD1, GIPR,
PYGO1, TNPO2, ZNF606, BTBD7, ARSD, RPL4, ULK4, ERG28, SMG6, CYRIB, SLC12A3, IQCC, MAPK4, SLC16A2, PCDHA3, ANKS1B, AP2A2, SLC45A2, ABCD4, C22orf31, SNRPA1, PIH1D1, CCR6, HNRNPM, MED8,
CLDN15, VPS39, ZNF227, EVC, ECSIT, CT62, H2BC13, IKZF4, MAGEB3, ZBTB7A, RPL9, LSM14B, PSD, MAD1L1, IL1A, KLHL12, TP53I3, MAP2K5, MMP16, MX1, ACTG1, SDF2, MAN2B2, RPGRIP1, PSMC5,
HMGCS1, FGF8, MSI1, UBE3A, PEF1, VAPA, ACAD10, TRPM1, ZNF329, SF3B2, NHLRC2, RPL37, RBMS2, PRKACG, TNFRSF14, YIPF1, URB1, SYNC, QTMAN, SPATA1, ULK2, CACNA1S, ICAM1, AP1G2, NLRP2,
NPY4R, DDHD2, SOCS7, USP4, PGAP1, MAFG, FGA, OLA1, INSL6, CPA4, KIAA0087, FAAP100, SYNE1, ZXDC, RAB9BP1, TONSL, AASS, DDX23, RWDD2A, COA3, MARCHF5, RPL41, MSMO1, NCK1, RBFA,
MIP, PNPLA3, PCNP, DNAJA1, SLC12A4, TP53TG5, SUPT5H, HSBP1, KCNA10, ZNF140, RGS14, CLOCK, CAV2, RGS12, ZCCHC4, NBR2, KLHL7, BTN3A1, SEC22A, ZNF384, HSD3B2, HBB, FGR, TTLL3, MAN1B1,
DOK1, MINDY2, FAM182A, TRIP6, GGTLC2, TSR3, LIN7C, ST13, ALDH8A1, FLG, GAPDHS, ADRA1A, RPL7A, LSM14A, PML, NFU1, API5, RPLP0, BBS9, PARP3, ABCA6, EVI5, KIF17, NEK9, RNLS,
NADSYN1, BRD1, NPFF, TFEC, NBEAL2, ITGAL, CDC40, FBXW10B, PBRM1, YY2, ZNF197, MAGEF1, ATXN7L3B, APC2, SLC19A1, CSDC2, WDR41, SNX3, REPS1, GLP2R, SLC35A2, FOXN2, ENPP4, LRRFIP1, ANKRD53,
RRN3, DYRK1B, HAB1, RPS10, CABYR, DUX1, IGH, CLCN2, USP14, QTGAL, GABARAPL3, CLIC4, CEP104, C14ORF56, MZF1, LTB4R, SUPT6H, CIRSR, GPC1, RPL23A, P2RX3, USP32, SPATA6, SCRN3, RPL21

Down-regulated or lower (300):
ABCD2, ABHD6, ACBD4, ACTN2, ADAM22, ADD2, ADGRV1, AHDC1, AKAP5, ALG6, ALK, ANKMY2, ANKRD26, ANKRD34C, ANO1, ARID3A, ARL3, ASPM, ASRGL1, ATF7, ATP9A, ATRN, B3GNT3, BIK, BMP5,
BORA, BTF3P11, BTN2A3P, C5AR2, CABP5, CACNA2D1, CACNB4, CAMK4, CAMTA1, CAPN10, CAPN2, CARD8, CASK, CBL, CBX1, CCDC106, CCDC30, CCNF, CD101, CD28, CD44, CD63, CDC25B, CDK17, CENPQ,
CENPU, CFAP68, CFAP70, CHST2, CIDEC, CKS1B, CLEC10A, CLSTN3, CNGB3, CNKSR2, CNOT8, CPLX2, CREB3L1, CREM, CRKL, CSF2, CSTF2, CXCR6, CYP2F1, CYP3A7, CYP4F12, DCAF1, DDN, DEFB4A, DELEC1,
DHX30, DIXDC1, DMRT1, DNAJC28, DNMT3B, DRD3, DTNA, DYNC2LI1, DYRK1A, ELK4, ELOA2, ELP4, EMX1, ENOX2, ENTPD7, EPB41L4B, EPOR, ETV4, EYA3, F12, F13B, FAN1, FCN1, FEN1, FGF23,
FGF9, FLJ13224, FSTL4, GEMIN7, GFI1B, GLI1, GLRA2, GNRH1, GP1BA, GPR19, GPR50, GRIK3, GRM1, GRM3, GSDME, GSTT4, GTF2A1, GUCY2D, HAUS5, HBEGF, HMGCS2, HOXD10, HPF1, HRC, HS3ST3B1,
HTR6, ICMT, IER3, IFNA6, IFNG, IFT52, IGKV1D-8, IHH, IMPG1, IMPG2, INO80D, ISOC1, ITGA2B, ITGA3, KCNA3, KCNAB3, KCNC1, KCNJ10, KCNJ14, KCNV1, KDM4D, KEL, KIAA1654, KLK10, KLK15,
KLRD1, KMT2D, KRT84, KRT9, KRTAP1-3, KYAT1, LARGE1, LHX2, LILRB3, LIMK1, LINC01711, LOC100130331, LOC100130354, LONRF3, LPCAT3, LSM12, MAFF, MAP3K7, MCC, MIA2, MRPL24, MRPL35, MRPS18C, MSR1, N4BP2L1,
NACA, NBL1, NCKAP1, NDEL1, NDST3, NDUFA9, NEUROD6, NMT1, NOTCH2NLA, NPY2R, NRF1, NRG2, OGFOD2, OPRM1, OR12D2, OR2H1, OR2J3, OR7E24, OSBPL10, OSTF1, OTOF, OTUD7B, P2RY10, PADI3, PAPOLB,
PAQR4, PCDHA2, PDE12, PDE6G, PEPD, PGBD5, PHF24, PHYHIP, PI15, PIGT, PIWIL1, PLEKHA5, PLP2, POLR2I, PRCP, PRDX2, PRMT8, PRO2964, PRPF38B, PRPF39, PRR3, PTGES2, PVT1, PYY, QSER1,
RAD21L1, RASGRF1, RBM4, RESF1, RHAG, RMI1, RPL13P5, RPL36A, RRBP1, RRM1, RXFP3, SAA4, SCTR, SDHB, SERPIND1, SH2D2A, SH3BP1, SHPK, SIT1, SKIL, SLC11A2, SLC17A2, SLC18A1, SLC29A1, SLC4A1,
SLC9A7, SLCO1B1, SOX12, SPR, SPRING1, SPTSSA, SSRP1, SSX3, STMN4, STRN, SYNGR4, TAF9, TAS2R8, TBC1D1, TBL1Y, TCP10L3, TECPR2, TECTA, TESPA1, TFCP2, TFDP3, TIAM1, TIMELESS, TMC7, TMEM183A,
TMEM248, TNNT3, TOR3A, TRBV10-2, TRDMT1, TRIM3, TRIM33, TROAP, TRPC7, UBE2I, VDR, VPS13D, VTI1B, WHRN, XIAP, ZBTB39, ZDHHC6, ZHX3, ZMAT4, ZNF208, ZNF266, ZNF385D, ZNF460, ZNF549, ZNF749

Gene set: GPR139 knockdown 96h HCC515
